Organism: Homo sapiens
Source: Harmonizome dataset LINCS L1000 CMAP Signatures of Differentially Expressed Genes for Small Molecules
Set type: small molecule perturbation
Association: gene-small molecule associations by differential expression of gene following small molecule perturbation
Measurement: gene expression by L1000 assay

Increased expression (142):
- 1060P11.3
- ABCA7 (ATP binding cassette subfamily A member 7)
- ACAA1 (acetyl-CoA acyltransferase 1)
- ACOT7 (acyl-CoA thioesterase 7)
- ADAM28 (ADAM metallopeptidase domain 28)
- ADD3 (adducin 3)
- ADRB2 (adrenoceptor beta 2)
- AHCYL2 (adenosylhomocysteinase like 2)
- AKR1C3 (aldo-keto reductase family 1 member C3)
- ALDH2 (aldehyde dehydrogenase 2 family member)
- ALDOC (aldolase, fructose-bisphosphate C)
- ATP1B1 (ATPase Na+/K+ transporting subunit beta 1)
- ATP6V1D (ATPase H+ transporting V1 subunit D)
- BCL3 (BCL3 transcription coactivator)
- BNIP3L (BCL2 interacting protein 3 like)
- CAP1 (cyclase associated actin cytoskeleton regulatory protein 1)
- CCDC28A (coiled-coil domain containing 28A)
- CCNA1 (cyclin A1)
- CD163 (CD163 molecule)
- CDKN1A (cyclin dependent kinase inhibitor 1A)
- CGRRF1 (cell growth regulator with ring finger domain 1)
- CHI3L1 (chitinase 3 like 1)
- CLDN10 (claudin 10)
- CPNE3 (copine 3)
- CRISPLD2 (cysteine rich secretory protein LCCL domain containing 2)
- CYB5A (cytochrome b5 type A)
- CYB5R1 (cytochrome b5 reductase 1)
- CYB5R3 (cytochrome b5 reductase 3)
- CYFIP2 (cytoplasmic FMR1 interacting protein 2)
- DDIT4 (DNA damage inducible transcript 4)
- DDX3Y (DEAD-box helicase 3 Y-linked)
- DRC9 (dynein regulatory complex subunit 9)
- DSE (dermatan sulfate epimerase)
- DSTN (destrin, actin depolymerizing factor)
- DUSP1 (dual specificity phosphatase 1)
- DUSP10 (dual specificity phosphatase 10)
- EFNB2 (ephrin B2)
- ENPP1 (ectonucleotide pyrophosphatase/phosphodiesterase 1)
- EPHX1 (epoxide hydrolase 1)
- EZR (ezrin)
- F2RL1 (F2R like trypsin receptor 1)
- FADS1 (fatty acid desaturase 1)
- FADS2 (fatty acid desaturase 2)
- FAM117A (family with sequence similarity 117 member A)
- FKBP1B (FKBP prolyl isomerase 1B)
- FOLR1 (folate receptor alpha)
- FTH1 (ferritin heavy chain 1)
- FUCA1 (alpha-L-fucosidase 1)
- G6PD (glucose-6-phosphate dehydrogenase)
- GLRX (glutaredoxin)
- GOLGA7 (golgin A7)
- GRN (granulin precursor)
- H1-0 (H1.0 linker histone)
- H1-2 (H1.2 linker histone, cluster member)
- HLTF (helicase like transcription factor)
- HMGCS1 (3-hydroxy-3-methylglutaryl-CoA synthase 1)
- HMOX1 (heme oxygenase 1)
- HSPA1A (heat shock protein family A (Hsp70) member 1A)
- IDI1 (isopentenyl-diphosphate delta isomerase 1)
- IER3 (immediate early response 3)
- IER5 (immediate early response 5)
- IFI6 (interferon alpha inducible protein 6)
- IFT57 (intraflagellar transport 57)
- IGFBP5 (insulin like growth factor binding protein 5)
- IL1B (interleukin 1 beta)
- ITGA3 (integrin subunit alpha 3)
- KCTD12 (potassium channel tetramerization domain containing 12)
- LTA4H (leukotriene A4 hydrolase)
- MAP7 (microtubule associated protein 7)
- MAPK9 (mitogen-activated protein kinase 9)
- MARCHF2 (membrane associated ring-CH-type finger 2)
- MCOLN1 (mucolipin TRP cation channel 1)
- MGST3 (microsomal glutathione S-transferase 3)
- MICAL2 (microtubule associated monooxygenase, calponin and LIM domain containing 2)
- MIR22HG (MIR22 host gene)
- MKNK1 (MAPK interacting serine/threonine kinase 1)
- MLF1 (myeloid leukemia factor 1)
- MSMO1 (methylsterol monooxygenase 1)
- MVP (major vault protein)
- MXRA7 (matrix remodeling associated 7)
- NEAT1 (nuclear paraspeckle assembly transcript 1)
- NME7 (NME/NM23 family member 7)
- NOSIP (nitric oxide synthase interacting protein)
- NPC2 (NPC intracellular cholesterol transporter 2)
- NQO2 (N-ribosyldihydronicotinamide:quinone dehydrogenase 2)
- NR4A2 (nuclear receptor subfamily 4 group A member 2)
- OPTN (optineurin)
- OSTM1 (osteoclastogenesis associated transmembrane protein 1)
- PAPSS2 (3'-phosphoadenosine 5'-phosphosulfate synthase 2)
- PECR (peroxisomal trans-2-enoyl-CoA reductase)
- PEG10 (paternally expressed 10)
- PEPD (peptidase D)
- PFKM (phosphofructokinase, muscle)
- PLA2G15 (phospholipase A2 group XV)
- PLAAT3 (phospholipase A and acyltransferase 3)
- PLAU (plasminogen activator, urokinase)
- PLD3 (phospholipase D family member 3)
- PLS1 (plastin 1)
- POLB (DNA polymerase beta)
- POLR2L (RNA polymerase II, I and III subunit L)
- POR (cytochrome p450 oxidoreductase)
- PRKAR2B (protein kinase cAMP-dependent type II regulatory subunit beta)
- PRSS3 (serine protease 3)
- PTP4A1 (protein tyrosine phosphatase 4A1)
- PTPN1 (protein tyrosine phosphatase non-receptor type 1)
- RAB11FIP1 (RAB11 family interacting protein 1)
- RABAC1 (Rab acceptor 1)
- RAD9A (RAD9 checkpoint clamp component A)
- RETSAT (retinol saturase)
- RGS2 (regulator of G protein signaling 2)
- RIOK3 (RIO kinase 3)
- RRAGA (Ras related GTP binding A)
- RRAGC (Ras related GTP binding C)
- RWDD1 (RWD domain containing 1)
- SAT1 (spermidine/spermine N1-acetyltransferase 1)
- SCD (stearoyl-CoA desaturase)
- SCPEP1 (serine carboxypeptidase 1)
- SELL (selectin L)
- SERPINB9 (serpin family B member 9)
- SESN1 (sestrin 1)
- SH3BP5 (SH3 domain binding protein 5)
- SLC1A1 (solute carrier family 1 member 1)
- SLC46A3 (solute carrier family 46 member 3)
- SLC9A6 (solute carrier family 9 member A6)
- SNX3 (sorting nexin 3)
- SPINK2 (serine peptidase inhibitor Kazal type 2)
- SPON1 (spondin 1)
- SPTAN1 (spectrin alpha, non-erythrocytic 1)
- SQSTM1 (sequestosome 1)
- TBPL1 (TATA-box binding protein like 1)
- TIPARP (TCDD inducible poly(ADP-ribose) polymerase)
- TM7SF2 (transmembrane 7 superfamily member 2)
- TMEM41B (transmembrane protein 41B)
- TREM1 (triggering receptor expressed on myeloid cells 1)
- TSPAN13 (tetraspanin 13)
- TSPYL5 (TSPY like 5)
- TUBA1A (tubulin alpha 1a)
- TUBB2A (tubulin beta 2A class IIa)
- TUFT1 (tuftelin 1)
- VAMP3 (vesicle associated membrane protein 3)
- VCL (vinculin)
- WIPI1 (WD repeat domain, phosphoinositide interacting 1)

Decreased expression (110):
- ADI1 (acireductone dioxygenase 1)
- ADNP (activity dependent neuroprotector homeobox)
- AGPAT5 (1-acylglycerol-3-phosphate O-acyltransferase 5)
- AGTR1 (angiotensin II receptor type 1)
- ANP32A (acidic nuclear phosphoprotein 32 family member A)
- ANP32B (acidic nuclear phosphoprotein 32 family member B)
- APOBEC3B (apolipoprotein B mRNA editing enzyme catalytic subunit 3B)
- APOLD1 (apolipoprotein L domain containing 1)
- ATF5 (activating transcription factor 5)
- AZGP1 (alpha-2-glycoprotein 1, zinc-binding)
- AZU1 (azurocidin 1)
- BAMBI (BMP and activin membrane bound inhibitor)
- BAZ1A (bromodomain adjacent to zinc finger domain 1A)
- BDH1 (3-hydroxybutyrate dehydrogenase 1)
- BEX1 (brain expressed X-linked 1)
- C6orf62 (chromosome 6 open reading frame 62)
- CCL2 (C-C motif chemokine ligand 2)
- CCND2 (cyclin D2)
- CDKN1B (cyclin dependent kinase inhibitor 1B)
- CES1 (carboxylesterase 1)
- CLPX (caseinolytic mitochondrial matrix peptidase chaperone subunit X)
- CX3CL1 (C-X3-C motif chemokine ligand 1)
- DENND2D (DENN domain containing 2D)
- DKC1 (dyskerin pseudouridine synthase 1)
- DKK1 (dickkopf Wnt signaling pathway inhibitor 1)
- DST (dystonin)
- ECPAS (Ecm29 proteasome adaptor and scaffold)
- ELANE (elastase, neutrophil expressed)
- ELF1 (E74 like ETS transcription factor 1)
- EMG1 (EMG1 N1-specific pseudouridine methyltransferase)
- FGF13 (fibroblast growth factor 13)
- FUT4 (fucosyltransferase 4)
- FXN (frataxin)
- FXYD5 (FXYD domain containing ion transport regulator 5)
- GABRP (gamma-aminobutyric acid type A receptor subunit pi)
- GEMIN4 (gem nuclear organelle associated protein 4)
- GPNMB (glycoprotein nmb)
- HAPLN1 (hyaluronan and proteoglycan link protein 1)
- HMGB2 (high mobility group box 2)
- HNRNPD (heterogeneous nuclear ribonucleoprotein D)
- HNRNPDL (heterogeneous nuclear ribonucleoprotein D like)
- HOXA10 (homeobox A10)
- IFI16 (interferon gamma inducible protein 16)
- IFRD2 (interferon related developmental regulator 2)
- IGFBP7 (insulin like growth factor binding protein 7)
- JADE2 (jade family PHD finger 2)
- KANK1 (KN motif and ankyrin repeat domains 1)
- KEAP1 (kelch like ECH associated protein 1)
- KRT13 (keratin 13)
- KRT15 (keratin 15)
- KRT5 (keratin 5)
- LAMP5 (lysosome associated membrane protein 5)
- LPGAT1 (lysophosphatidylglycerol acyltransferase 1)
- LUM (lumican)
- LY6E (lymphocyte antigen 6 family member E)
- M6PR (mannose-6-phosphate receptor, cation dependent)
- MAPKAPK3 (MAPK activated protein kinase 3)
- MPO (myeloperoxidase)
- MSMB (microseminoprotein beta)
- MYB (MYB proto-oncogene, transcription factor)
- MYC (MYC proto-oncogene, bHLH transcription factor)
- NBN (nibrin)
- NES (nestin)
- NETO2 (neuropilin and tolloid like 2)
- NID1 (nidogen 1)
- NMI (N-myc and STAT interactor)
- NR2F2 (nuclear receptor subfamily 2 group F member 2)
- NSMAF (neutral sphingomyelinase activation associated factor)
- PIEZO1 (piezo type mechanosensitive ion channel component 1 (Er blood group))
- PIEZO2 (piezo type mechanosensitive ion channel component 2)
- PKP4 (plakophilin 4)
- PLAC8 (placenta associated 8)
- PLK1 (polo like kinase 1)
- PLPP2 (phospholipid phosphatase 2)
- PODXL (podocalyxin like)
- POLR3E (RNA polymerase III subunit E)
- PRTN3 (proteinase 3)
- PTPRN2 (protein tyrosine phosphatase receptor type N2)
- RAD23B (RAD23 nucleotide excision repair protein B)
- REPIN1 (replication initiator 1)
- RGS5 (regulator of G protein signaling 5)
- SET (SET nuclear proto-oncogene)
- SINHCAF (SIN3-HDAC complex associated factor)
- SLC43A3 (solute carrier family 43 member 3)
- SLC5A6 (solute carrier family 5 member 6)
- SLC7A1 (solute carrier family 7 member 1)
- SMYD2 (SET and MYND domain containing 2)
- SORD (sorbitol dehydrogenase)
- SPARC (secreted protein acidic and cysteine rich)
- SPRY2 (sprouty RTK signaling antagonist 2)
- STAG2 (STAG2 cohesin complex component)
- SUV39H1 (SUV39H1 histone lysine methyltransferase)
- TACSTD2 (tumor associated calcium signal transducer 2)
- TF (transferrin)
- TFF1 (trefoil factor 1)
- TLCD3A (TLC domain containing 3A)
- TOR1A (torsin family 1 member A)
- TSEN2 (tRNA splicing endonuclease subunit 2)
- TUBB6 (tubulin beta 6 class V)
- TYMS (thymidylate synthetase)
- USP1 (ubiquitin specific peptidase 1)
- USP22 (ubiquitin specific peptidase 22)
- USP7 (ubiquitin specific peptidase 7)
- VEGFA (vascular endothelial growth factor A)
- WDR43 (WD repeat domain 43)
- WEE1 (WEE1 G2 checkpoint kinase)
- WIPF1 (WAS/WASL interacting protein family member 1)
- XPO7 (exportin 7)
- XPOT (exportin for tRNA)
- ZFP36L2 (ZFP36 like 2 zinc finger CCCH-type)

Set: BRD-A19037878_trichostatin A_U937_6.0_h_10.0_um
